Gene set: BI-9564
Species: Homo sapiens
Database: Enrichr library LINCS L1000 Chem Pert Consensus Sigs
Set type: genes differentially expressed after treatment with a drug or compound
Resource: https://maayanlab.cloud/sigcom-lincs/#/Download

Up-regulated or higher (249):
AAMDC, ACOT7, ACSL1, ADAM28, ADO, AGR2, AHCYL2, AHR, AK1, ALDOA, ALOX5AP, ANO1, ANXA3, ANXA6, AP1S2, ARHGAP26, ARPC1A, ATP11B, ATP1A1, ATP6V1B2, ATP8A1, ATP9A, ATXN1, AURKB, AUTS2,
BASP1, BCL11A, BCL2A1, BEX1, BEX3, CA2, CACNA2D2, CADM1, CADPS2, CBX1, CCR7, CD2, CD55, CD8A, CDCA4, CDH11, CDK14, CENPU, CHCHD7, CHN2, CHST1, CHST2, CLEC11A, CLEC4A, CLEC7A,
CLNS1A, COG7, COL5A1, COL5A2, COL6A1, COPS7A, CPPED1, CPVL, CREB3L1, CST3, CST7, CSTB, CTSD, CTSE, CTSH, CX3CR1, CXCL5, CXCL8, CXCR2, DAAM2, DACT1, DOCK10, EFNB2, EGR2, EGR3,
EIF1AY, EIF4G3, ENC1, ENO2, EPHA4, EPHX1, ESRP1, ETS2, ETV1, F13A1, FAP, FBN1, FCER1G, FCGR2A, FCGR3B, FCGRT, FGL2, FGR, FIS1, FOSB, FOXD1, FXYD3, FYB1, FZD2, FZD7,
GALNT12, GAS7, GJA1, GPNMB, GPR183, GPX2, GSTA4, GSTP1, GTF2I, GZMH, GZMK, HERPUD1, HLA-DQA1, HPGD, ID1, IFI44L, IGSF6, IKZF1, IL1RN, IL2RB, IL7R, IPCEF1, ITGA4, ITGAM, ITPKB,
ITPR1, KDM5D, KLF5, LAMP3, LANCL2, LCK, LCP1, LGALS2, LGR5, LOX, LPAR1, LRRC1, LSP1, LTA4H, LTF, MAGED1, MAP3K5, MARCKS, MBP, MCTP1, MECOM, MICAL2, MLLT11, MLPH, MMP1,
MMP9, MNDA, MSRB1, MYCL, MYH10, MYLIP, MYO1F, NCF2, NDRG1, NDUFV1, NID2, NKG7, NOD2, NPTXR, NQO1, NREP, NRGN, NRN1, OPN3, P2RY13, PAK1, PF4, PFN2, PGD, PHLDA2,
PLBD1, PLOD1, PLS3, PLXNC1, PPP1R13B, PRKCH, PRKCZ, PSMB5, PTGDR, PTGS2, RAB25, RAB38, RABGAP1L, RASGRP1, RELB, RET, RGS1, RNASE6, RPS4Y1, RUNX3, S100A12, S100A2, S100A8, S100A9, SAMSN1,
SCG5, SELL, SEMA3C, SERPINH1, SFRP1, SFRP4, SFTPA2, SFTPC, SFTPD, SIRT3, SLAMF7, SLC2A1, SLC4A4, SLC7A11, SLC7A7, SMAD7, SMCO4, SMYD3, SNX7, SORL1, STEAP1, STK10, STUB1, SULF1, SULT1C2,
TBC1D2B, TBX2, TENM4, TGFBI, TLE4, TLR1, TLR2, TMPRSS4, TNS3, TOX3, TPM4, TREM1, TRIB1, TSC2, TSPAN5, TSPAN8, TSPYL5, TTC3, TYMP, UFC1, VDR, VEGFC, WNT5A, XPO7

Down-regulated or lower (249):
ABCB1, ABCG2, ACAT1, ACTA1, ACTC1, ACTG2, ADGRG6, ADH1B, ADIRF, AFM, AGPAT5, ALB, ALDOB, AMOTL2, ANPEP, ANXA1, AOX1, APCS, APOA1, APOB, AQP3, ARHGAP29, ARHGAP6, ARHGDIB, ATP1A2,
BAALC, BACH2, BCAP31, C1S, C9, CASP10, CASP2, CAV1, CCND2, CD79B, CDH2, CDKN2C, CDO1, CES2, CFD, CHAC1, CHRDL1, CIAO2B, CLU, COL14A1, CP, CPS1, CRIP2, CRP, CRYAB,
CSNK1A1, CSTA, CTH, CX3CL1, CXCL12, CXCL14, CYP1A1, CYP3A4, CYP3A5, CYP3A7, CYTL1, DEFA5, DEFA6, DES, DHRS7, DKK1, DMD, DNAJC6, DOCK4, DOK5, ECM1, EFNA1, EIF2S3, EIF5A, EIF5B,
ENPEP, EPHA3, ERP44, F9, FABP1, FABP6, FADS3, FAM13B, FGB, FGF13, FHL1, FMO3, FRZB, FXYD2, GABRP, GAD1, GAS1, GBA3, GC, GLRX2, GNE, GPM6A, GPR17, GPX3, GRB14,
GSTA1, HOXC6, HRG, HS2ST1, HSPB8, HTATIP2, IFI27, IFIT5, IGF1, IGFBP1, IL17RB, IRAK1, ISG20, ITGA6, ITIH1, JADE3, JPT1, KANK1, KAZN, KCNAB1, KCNJ16, KRT15, KRT5, KRT7, KRT81,
L1CAM, LACTB2, LEPR, LEPROT, LRRN3, MAMLD1, MAOB, MBL2, MICALL1, MICB, MMP16, MT1E, MT1F, MT1G, MT1H, MT1HL1, MT1M, MT1X, MT2A, MTM1, NAT1, NFAT5, NFATC3, NFIB, NKX2-2,
NLGN4X, NNMT, NR1H4, OSBPL10, OTC, P2RX5, PARP12, PBLD, PCK1, PCOLCE2, PDK4, PDZK1, PELI1, PENK, PHLDA1, PIP, PLA2G2A, PLK2, PLPPR1, PLSCR4, POLG2, PPP1R3C, PRKACB, PSAT1, PXDC1,
PXMP2, RAI2, RAMP1, RARRES1, REG1A, REG1B, RELN, RND3, RRAS2, RRS1, RXYLT1, S100A10, SAA4, SALL1, SAMD4A, SCG3, SCGB1D2, SCGB2A2, SCN3A, SCRG1, SELENOP, SERPINA5, SERPINA7, SERPING1, SIK1,
SLC22A5, SLC27A2, SLC2A2, SLC30A1, SLC35G2, SLC37A4, SLC38A1, SLC3A1, SLC43A3, SLC6A1, SORBS1, SORBS3, SP3, ST6GAL1, SYNM, TCTA, TDG, TDO2, TEX10, TFPI, TFPI2, TGFA, TIMM17B, TM4SF4, TMEM158,
TNFSF10, TOB1, TOR1A, TRIM29, TSPAN12, TUBB2A, TUBB2B, TXNDC9, TXNIP, UBE2G1, UCP2, UGT2A3, UGT2B15, UGT2B28, UGT2B4, VAMP8, VNN1, VPS13A, VTCN1, WASHC4, WIF1, WWC1, ZFC3H1, ZNF91
